Gene list: CMKLR1
Species: Homo sapiens
Database: Harmonizome dataset LINCS L1000 CMAP CRISPR Knockout Consensus Signatures
Description: chemerin chemokine-like receptor 1.  (NCBI Entrez Gene Database, 1240)
Link: https://ncbi.nlm.nih.gov/gene/1240
Set type: gene perturbation
Association: gene-gene associations by differential expression of gene A following perturbation of gene B
Measurement: gene expression by L1000 assay

Increased expression (249):
HS2ST1 HBB CA2 CXADR SCNN1A PTGS2 SLPI NFATC3 FBXO11 ADAM10 KLF6 S100A9 S100A8 LOXL1 HSPA2 CARHSP1 MYH10 RGCC CIAO3 KRT1 WT1 S100A12 MAGEA12 MAGEA3 GJA1
MUC4 MUC5B HOXB6 CEACAM5 SPINK5 NSG1 CNPY3 AOPEP GLTP DSP GLUL KLF5 SLC39A8 DSC2 VSNL1 BTG3 JPT2 GNAI1 ALDH5A1 AQP3 BCAT1 ELAVL1 KRT5 BRCA1 ELANE
LY6D RETREG1 SPRR1B COG7 ATP6V1D FERMT1 ESR1 PER1 TFAP2C MMP10 MCL1 DSG3 BGN EXOC5 SCCPDH CALML3 ALDH3B2 TWIST1 TMPRSS4 FKBP5 CEBPA SPRR1A KLF3 CTTN PAFAH1B3
ARG1 GUCY2C IL10RB KLK8 CTDSPL S100A7 SLC38A2 NUDT21 DTWD1 SULT1A1 CALM3 GAB2 SERPINB5 CSNK1A1 MAGEA1 SH3GLB1 IPO7 RRAGA DCTN4 IFRD2 CD200 EDN1 ITM2C EMP2 CLTB
SCGB2A1 TRH RANBP9 GLO1 EXPH5 KLK10 CTSV RCAN1 PUF60 MSX1 FBXW7 MED6 NCAPD2 CDCA4 NFE2 LRRFIP1 UQCRH CASP10 KLF7 SPRR2B DLK1 PPL HSD11B2 EIF2S3 YIPF5
CCL14 MYRF IVNS1ABP TRIM29 RBMS1 SERPINB4 CCT5 CSTA PSMD9 PRTN3 ATG5 NDNF WFDC1 EGR1 TMEM230 BPHL ETFB STAT3 NQO2 DENND1B UBXN7 RBBP4 FUT1 MAGEA4 ALDOA
JUP UQCRC2 FCGBP PLIN3 MINDY2 TREM1 HOXB7 SKAP2 IL1R2 EIF3K NVL DLST PRSS21 DHFR CD9 PGLYRP1 PIP5K1B CBS HERPUD1 RSL1D1 RNF125 SPP1 CLEC2B TMEFF1 KIF15
RAD51AP1 FAT2 DONSON FZD6 SERPINB3 RNF130 EZR MAN1A1 ANKHD1 E2F8 SLC47A1 ZNF185 GPX7 TDO2 RHCG MAPK14 NEFM PKP4 TAF9B MECOM GYPC F2RL1 ELF3 ARRB2 CACNA2D2
SORL1 MYBL2 DCTPP1 PRB3 SPON1 NUTF2 SRR NPTX1 LMNB1 GTF2I BCAR3 EPYC SCGB2A2 C21orf91 XPO7 DSG1 AMDHD2 PSMA1 INAVA LRRC42 ZFP36 RFWD3 RNASEH2A BDH1 PTPRZ1
AGPS COL8A1 ATP10B ACAT2 PSAT1 ACKR3 CYP26A1 ASH2L DHRS2 INA AGER SELENOP ABHD5 KLK7 GNA13 OXA1L TWSG1 ITGA6 INSR BCL6 MRPL18 ATP5MC3 DHCR24 MAGEA10

Decreased expression (250):
FIS1, PLK2, LGALS1, CYP1B1, WASHC4, GNG11, TGM2, FKBP11, TMEM158, REG3A, PMP22, HNMT, SPOCK1, TGFBI, STK26, DCLK1, JCHAIN, BASP1, IGFBP6, RIN2, CXCL13, ALDH7A1, NPY, IDO1, TM4SF1,
EMP3, PLAAT4, LYN, CFB, ZBTB18, RNPS1, S100A10, TNC, RNASE1, PLAAT3, SOX11, HERC6, BIN1, GALNT7, GATM, GPX3, LUM, ANXA5, QDPR, SMURF2, LDB2, IKBKE, OSBPL8, PNISR, SLC16A4,
OLFM4, PHYH, SOX9, PEG10, CSRP2, TIMM22, TARP, AZGP1, FGF13, RTN2, ZBTB20, KCNJ16, PENK, PLK1, REG1A, PRKCA, APOBEC3G, PTP4A2, PRKAR2B, CDK17, LGALS3, MSMB, SDCBP, RHOBTB3, ABL1,
CAPN6, CSGALNACT1, GALNT1, GSAP, GOLGA8H, KCNJ2, PLA1A, DPYSL2, FAM3C, BIK, TBX3, GLS, GPRC5A, GOLGA8A, ACTC1, DPP4, GGT1, FXYD1, PLTP, CNTN1, AXL, ARHGAP29, TBC1D12, CLU, CARD10,
MCUB, SPINK1, TBK1, CCL19, PSMB8, ELK3, CXCL11, CRYBG1, KCNAB1, MBL2, PTPRM, TIMP1, CXCL10, AKAP7, CHRDL1, WWTR1, IFI44L, PLEKHA5, GALNT3, SH3BGRL, NOTCH2NLA, MB, SPATS2L, RGS5, SLC4A4,
C1orf54, RPS4Y1, GPRC5B, ING3, RXYLT1, PLD3, KLHL41, DGKZ, GPX1, QSOX1, ATP2C1, PDE8B, REG1B, NIBAN1, SEC24D, ADO, CAVIN3, TNNC2, ADAMDEC1, ACTA1, TRIP6, TBC1D4, HMGB2, LGR5, NR3C1,
ELAPOR1, APOBEC3B, CKM, YTHDF3, STAT6, ITGAV, CLCN4, PHACTR2, GPRASP1, RAP2A, ARMCX1, MSANTD2, USP48, HSPB8, GRIA2, ADAM9, CTSH, SIDT2, EFNB2, VPS13C, LBH, ARID4B, ICAM2, RUFY3, ADGRL4,
NPY1R, GLIPR1, PFKM, PSMB9, NOTCH2, HHEX, OTUD4, IL32, LXN, EFHD2, TNIK, TPD52, APOC2, FAM117A, LEPR, PPM1H, ITGA7, PDE4DIP, TLK2, TAGLN2, PAGE4, JMJD1C, COL14A1, CST3, TMEM131L,
SSBP2, TPSAB1, P4HA1, RNF128, TMEM106B, TRIO, DEPP1, NES, ARPC1B, CNN3, RBPMS, GYG1, BST2, KRAS, SERPINI1, TTN, DEFA5, GEM, MYL4, MYBPC2, YBX3, PRKAR1A, NPC2, ANKRD10, UPF3A,
TAGLN, MED13, CXCL9, ELF5, MAF, ZFAND6, GADD45A, HNRNPH2, PBX3, RNF6, HMGCS1, PLOD2, AHR, RASA1, DENND5A, OFD1, TCIM, ATP8A1, SEC24A, CYBA, TAC1, SCPEP1, CASQ2, COPS7A, EFEMP1
